Cell-essential genes in PC-3
Homo sapiens, BioGRID ORCS

The 33 cell line GeCKOv2 dataset from PMID:27260156 was re-analysed using the CERES method in PMID:29083409 and this CERES dataset was loaded into ORCS. To identify gene hits at an FDR < 0.05, ORCS estimated FDRs for the CERES GeCKOv2 dataset using customized gold-standard positive and negative sets of genes. The custom positive set included genes essential in at least 90% of cell lines in both the CERES Avana dataset (PMID:29083409) and the 10 cell lines included in Bertomeu et al. (PMID:29038160). The custom negative set included genes essential in zero cell lines from one of the two datasets and in <=10% of the other dataset. Genes scoring among the top 1,500 in >10% and at least two cell lines in either of the following three studies were further filtered from the negative set: PMID:27260156, PMID:27760321, PMID:28162770.

Cells: PC-3 (Prostate Cancer Cell Line)
Setup: Timecourse, 21 Days
Phenotype: cell proliferation
Library: GECKO v2 (CRISPRn, knockout, Cas9)
Format: Pool, negative selection
Genes scored: 17627
Analysis: CERES
Hit criterion: Score.2 (FDR) < 0.05
Study: Aguirre AJ (2016), PMID 27260156

Hits (1213):
AFM MYC BUD31 CCNA2 ATP6V0C POLR3A ZFP82 POLR2D ISY1 RPS19 FBL SF3B1 KPNB1 GBGT1 RPL3 TNFRSF13C SMU1 RPL32 SPATA31A7 PRPF19 CTAGE8 SF1 EIF6 CLEC18C CCT4
AFG2A GOLGA8N NOP16 EIF2B2 SNRPD1 HNRNPU AGAP6 CDC45 POLR3H TRAPPC8 CRCP MAD2L1 RPL38 EIF3I RPL12 PTPMT1 SPC24 WDR74 UBL5 SFPQ RPL24 TCP1 DBR1 RPL34 UBE2I
HAUS1 RPF2 VPS25 RPL18 PPP4C RNPS1 PCNA GEMIN5 SNRPF CTDP1 RPS20 CDC16 PSMB5 LSM7 NUTF2 GAPDH SNRNP27 VPS28 CIAO2B RPS18 LONP1 ISG20L2 RACK1 LIN37 TRAPPC1
GPX4 RPS11 AGAP5 RPL23 PSMB4 EIF3D ST20-MTHFS PLK1 PSTK PRPF38B MED30 SF3B5 DHX15 BIRC5 GNB1L SART3 ASH2L CDC20 NOP58 SF3B4 RAD9A PSMA5 RFC5 POLE2 RMP64
PGAM1 PSMB7 HARS1 LSM2 H3-3B POLR2E NFYC EIF2B4 DARS1 RPLP0 SNRNP25 BARD1 WDR70 ERH PABPN1 RAN GMPPB ALDOA ARMC7 HEATR1 MRPS21 RPL9 NUS1 ATP6V1H POLR1H
PSMA6 DNM2 IL1B TSEN54 SNRPA1 BRF1 PSMB3 WDR12 PSMB1 DHX9 RRM2 NDOR1 UPF1 COPA GTF3C1 POLR3K NVL POLR3E RPL13A AK6 NELFB RBM14 HSPA5 POLR2I RPL37
VARS1 DUT NIFK HSPA8 RPS10 RPS24 SNRPC TRIR CCT2 SKP1 E4F1 GOSR2 DDX41 TICRR PRIM1 EIF2S1 DHDDS MRPL53 RPL6 EIF2B5 SNRPD3 IMP4 NOP56 RMP24 ALG2
NRF1 CDC23 SRSF11 ORC6 PHAX YARS1 TAF8 CCT8 SBNO1 SRSF7 RPL11 EXOSC8 HAUS3 CPSF3 SPDL1 ABT1 PMPCA GTF3C4 IARS1 CENPW NCAPG ATP6V1B2 LSM11 SRSF2 JMJD1C
ORC1 PDCD2 PSMD12 MARS2 SRP9 TBC1D3F TIMM29 TOMM22 ANAPC4 PPP1R10 SNW1 VCP SNAPC2 RPS27 RPS13 AURKA GINS3 RBM39 RNMT HAUS4 CABIN1 RPL30 NUP54 LARS2 GRPEL1
ECD XRCC6 AP2S1 TUBGCP4 PCDHGA4 NFS1 NLE1 CMPK1 DTYMK TPX2 XAB2 SEC61A1 RFC3 CPSF2 DHX8 SENP6 MSTO1 POLR2L RRP9 SPOUT1 SRSF6 CDCA8 WDR43 GFER NIP7
RPP38 PTPN23 DAD1 MAX POLR2C HINFP PPP1CB GTPBP4 PSMD7 WDR33 IARS2 DROSHA PEDS1 PRPF8 SRSF3 TINF2 CDT1 SLC3A2 WDR82 NUP93 ELMO2 INTS8 CHMP2A EMC6 MRPL18
ANAPC5 MED8 KANSL2 UFD1 IPO13 KIF23 PSMD14 CHEK1 H4C15 RCC1 HNRNPK EXOSC10 SEH1L EXOSC2 PDRG1 DKK1 ENO1 DDX20 COA7 TRMT112 NPAT RPS15A PTMA POLR1C SMC4
HNRNPL RTKN2 SNAP23 TXNL4A SRRM2 ATP5PB SEMA6B CASR NAA50 PABPC1 ARID5B ATP6V1G1 RUVBL1 NOB1 POLR1F EPX H2AC12 ARFRP1 RBM42 PFDN2 RSL24D1 FARSB SMC6 RPA3 SRSF10
TP53RK NOM1 RPL31 POP5 SMC2 CDK2 PFDN6 BRAT1 ACSL3 THOC3 SMARCD2 FDX2 NIPBL SS18L2 ATP6V0D1 UBE2N NCAPG2 WDR59 DDX42 RPS5 U2AF2 SMC5 RAD21 PPP1R15B RPP14
RBX1 RPS28 BCAS2 EXOC7 DNASE2 RPL37A DDX49 PHB2 MTOR MED11 FARSA EIF3J HID1 NAA20 NUP153 PFN1 TAF1B RBM18 CUL2 OSGEP NSMCE3 RANGAP1 EFL1 ZNF503 RBBP6
VPS4A TRMT5 HYPK CDC7 NAA30 PPP1R8 HYOU1 POTEG USP7 ZNF84 HSPE1-MOB4 NPLOC4 PRPF4 GUK1 INAVA FZD8 HOXB13 ELOA3BP TSR1 DDX56 PSMD1 NOL6 RPL36 SRSF1 POLR2K
THAP1 UNC50 RANBP1 RPL4 HECTD1 RPL8 UTP20 CDK9 PES1 NCBP1 ACTL6A ARIH1 CENATAC POLRMT IMP3 ACO2 TMA16 TBP RBM25 COG1 PPAN COPE RABGGTB RPA1 MRPL39
PCF11 PSMD8 METTL1 NOP2 CHMP6 USP14 GINS1 PELO PPP1R12A UBA2 ELP6 UROD TFAM PSMD4 HNRNPC TUBA1B BDP1 RSL1D1 RUVBL2 CENPM PWP2 RBBP4 MFAP1 RIOK1 DBF4
POLR1E FUS PIGW RBM17 NUCLEOLIN TOP1MT SLC7A6OS CAPZB PFDN5 LSM8 NDUFA13 RPL7 MDM2 EIF4A3 LARS1 WDR83 SNIP1 HTRA2 PSMC3 UTP25 PYROXD1 LPO CIAO1 MED31 MZT1
AGO1 URB1 ELP5 BRD4 SOHLH2 TAF5 PAK1IP1 PSMC4 RRM1 HNRNPH1 TOMM20 INCENP ZNF665 GTF2A2 AASDHPPT RPL27A MDN1 RPL15 NUP85 METTL14 WDR3 USPL1 MCM3AP GLE1 CERS1
TUBG1 TRAPPC12 VPS72 CDK1 ECT2 DHX33 NUDT21 TTF1 GET3 POLR1B TMED2 GPN3 ELP1 RPS23 SF3A3 KNL1 RTF1 PIK3R2 SMC3 LTV1 KIRREL2 TOP2A NUBP1 FOXD4L4 CDC27
NUTM2A NOP10 SYMPK PHF12 EEF2 HSCB RPL27 CDIPT MRPL34 RAB1B VPS33A COASY NCAPH CSTF3 HAUS8 YJU2B MDC1 RAE1 HUS1 NAA25 COG3 BUB3 PPWD1 SUDS3 KARS1
COPB2 SIN3A EIF2B3 MED9 CHCHD1 RPS29 RRP15 DNLZ MCM4 DDX24 SNRPG SOD2 DDX27 MRPS23 BANF1 DHPS MED19 RFC4 MED21 PA2G4 GNL3 EAPP PSMG4 TUT1 STRAP
JUN NMD3 NDUFB10 ARPC4 RPS16 ADPRS EXOC8 RPL35A YARS2 TRAPPC3 SRRT ADO RAD51 NSMCE1 REV3L MRPS16 CARS2 PCBP2 CEBPZ FOXA1 ZSWIM8 WDR75 TUBB4B SKA1 CDC5L
PPIL1 RPL7A RRP36 ACTG1 PRPF6 CEP97 PPIL2 USP39 ARID1A LSM4 YY1 SRP54 NOP14 BCAR3 PCID2 SSU72 STX18 GAR1 POP7 MASTL CHMP7 INO80E VDAC2 MRPS25 RPS21
NUP160 PSMB2 RPS8 FXN SMNDC1 U2AF1 PAXIP1 PKMYT1 ACTR2 HMGA1 ERCC3 MIS12 TUBE1 RAB43 PMPCB CENPL IST1 ARID4A PGS1 TMA7 NFYB RPA2 UBA52 DDX10 ATP2A2
LRRTM3 NPIPA5 NSF RPL23A MPV17L2 DPAGT1 SARS1 DNAJA3 SNRNP200 PRELID3B THAP11 GCDH DUS3L DDX21 TAF10 SRCAP MRPL57 GGPS1 SOD1 UBE2M GNL2 MCM2 CDC123 EP400 CENPE
GRWD1 MYO1F OAZ1 PRMT1 DMAP1 XRN1 SFSWAP VPS29 RPS12 GPR61 RPL14 RPL35 SYVN1 JUNB DNAJB12 CSTF1 SASS6 PHB1 SIRT4 RPP21 WASHC2C CCSER1 NAA15 TUBB EIF3A
INTS13 HMGCS1 MED26 EIF1 PSMA7 PSMD2 STXBP3 TTI2 DDX46 SRPRA ANAPC2 PPM1G TAF3 EEFSEC YJU2 SCYL1 GTF3C3 NAE1 GINS2 UTP3 MRPL21 PRPF40A SP2 PLEKHG2 VPS54
MRPL4 PLA2G1B FNTB MARCHF3 SH2B1 OR4F16 KLHL42 VCPKMT PUF60 KRTAP9-2 FBXL12 SUPT6H HOXA11 SNU13 VRK1 NUDT16L1 BORA FTL SHQ1 SEPHS2 SYS1 VMA12 C11orf58 CSNK2B SCAP
FOXC1 NETO2 SPC25 NANOS3 UQCRQ ABCE1 MCM6 MIOS FTSJ3 SCD H2AZ1 NUP35 ZNG1E YBX1 WASF2 PNKP ZNF217 PAPOLA COMMD3 COA5 SUPT16H CALHM2 SGO1 DET1 ACTR6
DCTN3 UTP18 DIMT1 PRPF39 MED7 COQ2 MBTD1 IDH3A COPS3 ZPR1 DIRAS3 NUF2 STX4 DDX5 NUBPL TIMM23 CARD14 CRBN RAD50 ARL2 YKT6 SNRNP35 EIF5 UBIAD1 EED
PRPF3 TUBGCP3 EEF1B2 DAP3 XRCC5 KLF1 POLE3 IGFBPL1 PRPF38A DDX59 GPN2 TNPO3 FDPS RFX5 VHL DHX36 TCEA2 CCDC169 ZNF721 AHCY ANAPC10 POLD3 SMARCA5 EIF4E KTI12
ATP5F1A CTCF MRPS28 GLMP MCM5 RPL13 RNASEK VCL PSMC5 AIRIM CSNK1A1 XPO5 SMN2 MED22 ATR NDUFS5 DLD UPK1A TRAIP CDIN1 ELAVL1 HDAC3 WEE1 UQCRC1 ATP6V0B
EXOSC1 LRRC59 DARS2 BUB1B TRIM28 NOL8 RPLP2 NHLRC2 TBL3 TRAPPC11 SMARCB1 ATP13A1 NUP155 TRIM6-TRIM34 EXOSC6 CEP85 EXOSC7 EBNA1BP2 CKAP5 TBCC WDR77 ASF1B SETD1A GARS1 TEDC2
DCTN5 RPS26 UBA5 KLHL20 BRF2 SNRNP40 KAT8 SEC62 CWC25 ELP2 ERGIC3 ISCA2 NDUFAF3 PPP4R3A MTO1 RARS2 PCBP1 ATP5ME GTF3A WDR7 POLR2F CWF19L2 HMGB1 TIMM10 TRIAP1
BRI3 WDR55 LAMTOR5 UTP4 TSG101 TSEN2 ARMH3 PROCA1 PPP2CA PSMC2 SMARCD1 RPS3 GABPA YEATS4 GTF3C6 NDC80 P2RY11 KDF1 RBM14-RBM4 NEMF WARS2 ARHGAP11A HS6ST1 SLC25A3 FBN3
RPS25 SAFB2 ZNF830 FRAT2 PPP4R2 FNBP4 MRPS18C MTRNR2L3 MRPL12 NDC1 COG8 EXOSC3 ARGLU1 GOLGA2 TPI1 DPH6 TRIP13 TAF13 ELOB SGMS1 GSPT1 HIF1A INTS2 GTF3C5 CLCNKA
SF3B2 WDHD1 REX1BD RBBP5 POLR3C NDUFAF5 COQ4 SLC39A7 YTHDF2 LIAS PSMD3 SYBU MMP24 GTF2H3 RNF19A TEFM USP54 RAB37 TRIM74 RPAP2 H2AC20 FMC1-LUC7L2 ELP3 BCLAF1 QTRT1
BET1 EIF4G2 TMEM94 BCAS3 TMX2 MAU2 CPSF4 NT5C PRDX2 HSD11B1L METTL2B TAF12 PCYT1A TEDC1 PSMA3 INTS6 UBB ANKRD42 POLR2H MRPS24 RIOK3 MRPS31 CRKL ARSA LGALS9B
C17orf58 CCDC47 TBPL2 RPL26 SNRNP70 ATP5MF-PTCD1 MRPL10 POLR3B RPS3A ST3GAL5 CWC22 FGFR1OP2 WAC MCM7 DONSON MED10 EXOSC5 CALM3 COX6C PDCD11 TMEM53 OXCT2 H2AX VMP1 SPG21
NRDE2 MIB2 SEC61G STPG3 VPS51 ACTRT3 IPO9 MGAT2 IL1R2 EIF4G1 CHAF1B RPN2 RNF25 PCDHA8 CENPH CFAP20 HOXA9 RNF4 SPATS1 RTCB INTS3 SNRPA ZNHIT2 RELA SDHC
CPAP NAPG STYX ENKUR ZNF574 PCDHA1 DCAF13 H2AC7 URGCP HECTD3 SAP18 COG4 WDR18 RPLP1 CMTR1 ICE1 COG2 GTPBP3 RSBN1 UBR4 STT3A EPN3 EFNA3 MRPS11 MPP2
UNC119 ELL EIF4A1 THAP7 GNA12 CYBRD1 ZNF839 GRAP KRR1 OTULIN PMM2 NXF1 SNUPN RPS9 CACTIN MZF1 METTL5 MAD2L2 RIF1 LETM1 MED17 INTS15 MYO1E MRPL44 KMT2E
H4C8 MYLIP DHX38 HSPE1 ZNF143 TWNK TTC28 GADD45GIP1 KCNA10 ACTL9 SUMO2 SAP130 POLE4 DRC5 MFN2 SMG6 CLDN9 ATP1A1 MED20 PISD PDCD6 MYBBP1A ANKLE2 GPATCH4 POLR2J3
NDUFAF7 KIF11 DPM3 LRRC2 SYNPO2L MRPS6 NAF1 NXNL1 WNT3A TTF2 SDAD1 PSMG1 TUBGCP6 RUMY1 RTBDN WDR26 NAPA EWSR1 HOXB6 TBCA ZCCHC9 WDR46 PTPN11 EIF5B DOCK7
AARS1 COPS6 ZFR RPL19 RFC1 NUP62 AURKB RAD18 SEC61B MRPL36 GRAMD2B FOXP4 DNTTIP2 PRELID1 ANKRD40 PIK3IP1 N4BP2 INTS9 SLC16A11 SACM1L TCOF1 SPRTN NBAS GTF2E2 MRPL47
DIS3 NDUFB9 PTBP2 HSP90B1 MRPL40 NARS2 PCGF1 RPAIN SRRM1 YPEL1 MATCAP1 ARCN1 PSMG3 MRPL17 ERBB4 BPNT1 SEM1 PCDHB3 WDR24 GMFG UBE2K SCNM1 FEN1 SUPT4H1 CCDC12
CTNNBL1 SKA3 STX10 STRC MTRNR2L1 SNRPD2 MAT2A SUPV3L1 CINP USB1 DUOXA1 UTP15 TMEM202
